# CRCGN012_HEPG2_24H:C22

Organism: Homo sapiens
Source: Harmonizome dataset Carcinogenome Chemical Perturbation Carcinogenicity Signatures
Set type: small molecule perturbation
Association: gene-small molecule perturbation associations by differential expression of gene following small molecule perturbation
Measurement: gene expression by L1000 assay

mitoxantrone 2.5 um perturbation at 24 h in HEPG2 (Carcinogenome)

Increased expression (1000):
CDPF1, INPP1, ABHD4, BLCAP, H2BC21, TIMP2, LRP10, H2BC12, MCOLN1, CXCR4, POLD4, CGRRF1, P4HA2, NOTCH1, FOSL1, PAF1, CCDC92, GADD45A, IGFBP3, DDB2, LCN2, NR1H2, PMAIP1, DUSP14, TESK1,
GPC1, P4HTM, VPS28, SLC27A3, CCNA1, SGCB, DPH2, TENT4A, C2CD2L, CPSF4, LRPAP1, HTRA1, SOX2, GFOD1, CSK, KHDC4, TUBB6, SMIM40, ADGRG1, ITFG1, ARID5B, MMP2, DYRK3, BACE2, ARL4C,
RIPK1, FOXO4, GHR, TERF2IP, SOCS2, IFNAR1, PPP1R13B, ADO, FASTKD5, BCAS2, H2AC19, MLLT11, ZFP36, PLA2G4A, PSMB10, EGR1, PRKCQ, TMEM59, IPO13, ABCC5, ZNF79, PIK3R3, SLCO3A1, GRN, THAP10,
FUT1, EED, DFFA, EDN1, CTSD, TSKU, PHLDA3, OSER1, PLA2G15, IER5, TRAPPC6A, SNIP1, CEBPD, PPIE, RFNG, EMC3, TP53, MYLIP, DUSP6, PRKX, UBE2Q1, MMP24OS, CCNL1, GOLT1B, TIGAR,
ROBO3, SCD5, ZNF195, CIAO3, GABRE, TSPYL2, NMU, SLFN12, SFTPB, STX4, PLP2, ARHGEF12, INPP4B, MVP, WLS, BECN1, HSPB1, TOR1A, CHAC1, SNX7, RNF122, ZC3H12A, HPSE, KDM6B, RNF25,
RIPPLY2-CYB5R4, H2AC25, TERT, FABP2, ZNF557, DDR1, THSD1, ZNF646, PIK3CA, RBM15B, AMOTL2, GTF2B, YPEL5, SNX13, H2AC6, GPR87, PTK2B, SH3BP5, FBXL12, TBPL1, NSUN3, TXNL4B, LOC122526780, LGMN, PIGT,
KCNJ2, CNPY4, NGRN, PTPRE, LYN, AGAP4, UBE2L6, AIRIM, TFAP2A, TSC22D3, ACKR3, ETS1, ATP11B, HSPBAP1, MICA, ZNF362, FOXJ3, NVL, COL7A1, HSPA1A, PARP6, DOHH, H1-2, CCDC71, NUP58,
MRPL33, FRS2, BACE1, RNASE7, PLK3, NCF2, LSR, CYP11B2, TNFSF9, DHX32, TRAPPC14, TAF1C, ALAS1, CYCS, IKBKE, CSRNP2, BBC3, MOSPD1, IER3, ZKSCAN4, QTMAN, BTG3, ADGRD2, RBM41, RAB38,
DUSP11, TWF2, H2BC5, EPHA2, RNF44, TPBG, HLA-E, FPGS, MSRA, GDI1, BAG3, GPRC5D, TNFAIP8L2-SCNM1, BAMBI, FAM246A, APH1B, ANO2, CEBPZ, ZNF202, CDKL3, PNRC1, PTPN6, FGFR2, RNF139, KDM5A,
ATF3, WDR26, TRIM13, RPL39L, IL1B, BRD2, TP53I3, NOPCHAP1, PI3, ADAMTSL2, UBQLN2, ADAM30, NKRF, KIAA1614, PNPLA2, PI4K2A, EDEM1, TSPAN12, CAB39, TMEM212, FBXL18, MAMLD1, RND3, KRT32, TEX14,
RCE1, SCPEP1, CIC, BPHL, BTN2A1, MAFF, TRIM8, CEL, FBRS, KIR3DL2, ZSCAN9, PRRG4, PHF1, PRKCD, VPS11, DKK3, TOE1, COLEC10, H2BC9, XRCC2, HMGXB3, SNAI2, RTL8A, H2BC3, ZNF394,
MBD5, SRP14, STK10, RALA, MMAB, TCF15, LGI2, CLIC5, PDCD10, CLK3, TSHZ2, ELAVL3, ATMIN, SHARPIN, CADM1, ARNT2, TMSB10, TRIAP1, ABCB6, MAPKAPK2, H2BC4, VEZT, RLF, TDRD3, S100A13,
WNT11, APOBR, PIH1D1, HAUS2, TACR2, IQCC, ARPC2, PLCH2, MEST, LIN37, CHRNA10, CYP26A1, AEN, TOMM34, WDR73, HLX, GNAI1, RIPK4, ZNF12, IFRD1, F8, CTNND1, LPAR3, SERINC1, ZBTB43,
ZNF337, MSX2, MYL6, OLFML2A, MAF, TWIST1, SPRR1B, CRX, DNTTIP2, FMNL1, FOS, ZNF589, MAD2L1BP, CLEC1B, PPP1R13L, CNIH4, PROZ, ULK1, DOK2, PPL, MAP7D1, PERP, MTCH1, ZBTB44, FKBP6,
GCC1, HINFP, JHY, CDKN2AIP, CPLX3, GPSM3, POMP, GPATCH2L, TCP11, H2AC7, CAPN1, PFKFB3, RRS1, HCK, HSPA1B, INPP5K, CHST4, TINF2, UBE2H, TMA7, LY6G5C, ZNF180, ZNF34, MARK1, NIT1,
TRIM11, PTPN4, ELOB, MYOG, RING1, CXCL2, ULBP2, HSD3B2, HOXD1, ROM1, PCSK7, HOXC13, ETV7, CAMSAP2, GUCY1A2, OSGIN1, RTF2, TBXA2R, SCHIP1, MICALL1, PRR15L, ZNF75D, SPSB1, SS18L1, ACTR8,
ACYP2, AP5Z1, PGK2, ADAP2, CETN1, ATP6V1E1, SIGLEC6, EIF4A2, TRIM62, CSNK1G1, CRK, OGA, DDIT4, ZNF384, TBC1D17, FXR2, ACKR5, RGL2, RPGRIP1, CCNJL, OTUB1, TNFRSF13B, KBTBD2, GJB5, DIP2A,
ELMO3, DAPP1, SAYSD1, SMAD3, HECTD3, TNIP1, VAV1, PHTF1, MRPL57, FBXW7, CES2, HDAC7, GABARAPL1, SLC30A1, CPTP, DUSP2, BEST2, MAGEA9B, AIPL1, PRDM4, LRAT, CHMP5, PPP1R14D, USP6, WDR83OS,
AP1G1, KLRG1, CLSTN3, GRB7, ADPGK, CDX2, KIR3DL1, ELF4, IP6K2, CCL3L3, NOL3, TUBG2, ZNG1A, PRKACG, WHR1, HUNK, GMFG, CAMTA2, RPS8, ADAM2, INKA2, MICALL2, GSTA3, PCK1, ALDH7A1,
EMC7, TRIM45, CRMP1, ZNF35, CAB39L, KRT6A, DSTYK, BCKDHA, CST8, ZNF212, NME8, NOP2, STARD5, CLCA4, JUN, CYP2A13, EXOC1, MACO1, BPNT2, PPY, FDXR, PODNL1, PPP1R15A, SUPV3L1, KIR3DL3,
ABHD6, ACVR2A, XPC, MED9, HEBP1, ZPBP, TRIM39-RPP21, ZNRF2, MUC1, ARHGAP25, SPIN2A, BMP1, SNAPC2, ADAM17, GSTZ1, MAPK8, POLI, JUP, TSEN2, FAM13B, CCNL2, KIFC3, C2CD3, KLK1, HSD17B3,
TJAP1, GPR3, DNASE1L1, ZNF219, ANXA8L1, CD9, EXT1, MEIS1, DGKA, CD44, DRAM1, GOLGA8F, GNG11, NUAK2, ICAM5, SPATA7, MAFB, UNC13A, CCDC90B, ZNF223, BAG6, IL11, IL4R, RASAL2, ITFG2,
HMX1, MON1B, TNFRSF10B, CFLAR, H2BC17, IER2, UFM1, ELL2, SRCAP, WDR5B, PMS2, ZNF23, KIR2DS2, VIM, PSTPIP2, MYF5, FZD1, EMSY, ANGPTL2, RUSC2, ZNF224, RSF1, ATG10, PTMS, RIN2,
TNFRSF12A, TYROBP, SIRT1, CABYR, MAN2C1, SCAND1, ZSCAN16, CXXC4, TCIRG1, DTX4, FBXO28, SETD1A, SEMA3F, SAP18, JCAD, SLC75A1, KCNJ5, CAMK1D, SPTLC3, RALGDS, BTG2, OBP2B, ABCG1, CLCN1, OR7C2,
RAI14, EXO5, ADRM1, RIC8A, PTK2, SLC15A3, FRMD4B, TES, SUPT7L, SERTAD3, MAP3K7CL, DNAAF3, PTPRU, PPM1D, TRIM49D2, NHLH2, LOC102723713, HPCAL1, TLE3, CELSR2, CDH22, BTK, APBB3, GPR153, SFRP5,
IGFALS, ELMO2, HEXIM1, KLF11, CCRL2, BDNF, PBLD, KDM3A, PRKRIP1, CRABP2, FCMR, SLC4A8, SEC14L5, SERPINB2, PORCN, CD83, IL15RA, TRIM22, CATSPER2, MOCS1, DBT, INF2, RBM48, RPS25, ZNF235,
COL4A1, LCMT2, ZNF197, TSGA10, SLC3A2, PIP5K1A, MDM2, FLT1, CCNB1IP1, PHLDA2, CD37, ADGRF1, PRR11, FAM32A, RNF13, ARMCX4, NUAK1, GK2, TLK2, PRSS21, TP53AIP1, CRYBB1, PACSIN1, PTP4A3, SHC1,
CDIP1, GTF2H3, JAG1, SDK2, PI4KB, ZNF395, IVNS1ABP, ZNF611, ATG16L1, ZNF44, RASGRP3, TSPAN3, INO80B, GDAP2, CHKB, CDKN2B, BUD31, SAA2, ECM1, HSPA12A, PEDS1, NOTCH4, TRAF6, ALK, BCAP31,
HSPA6, MUC3B, GATA3, CEP164, ZNF133, KLHL24, TRIB1, QRICH1, ZNF140, LOC124906280, FUZ, PARP11, RALB, CKMT1A, IKZF4, HTR1E, ZSWIM8, PCDH8, CDC42EP1, DNAJC28, SDC4, ZNF335, ATG2A, PTPRK, SECISBP2,
DDX39B, MAP1LC3B, COX7A2, CALHM2, SLC27A6, EFNB3, TMSB15B, ACTL8, CYP4F11, OGFR, IDS, KIAA0408, GPR18, SACK1E, WASHC5, DGKB, CYTH2, DHX16, LTA, YRDC, CCDC144A, RIN1, PROSER1, SARM1, HLA-F,
PPCS, SLC6A16, S100A10, SESN1, LY6G6C, TCEA2, FASN, HECA, ZNF345, FAM110D, POMGNT1, TEX11, C3AR1, ARVCF, SLC6A3, RHBDF1, DACH1, ZNF222, ERCC3, POLR3F, DYRK4, DMWD, LTB4R, POMZP3, PDE1B,
CTSL, WNT10B, TAAR2, OPRD1, SH2D2A, BNC1, RSRP1, NPFFR1, HTR6, GFER, ARID5A, TAOK1, XCL1, RPRM, ZNF155, KANSL2, UBAP1, SSTR2, SMURF1, THSD4, GNL1, HPCAL4, CSAD, MMP9, PLEKHM2,
RPL10A, DOK7, LSG1, TCEAL9, DIS3, MCCC1, ZNF574, ENPP4, HSD17B14, HLA-G, TFRC, HEG1, LDOC1, ESRP2, ZFAND5, PRKD2, SCIN, IL2RB, IL10RA, NFRKB, RGS6, GATAD1, GALR1, GLI1, RALGAPB,
DRAP1, UIMC1, FAU, FLCN, EFR3B, FBXL6, SLC5A3, ZFTRAF1, JAM2, TNFSF14, ITGAV, MRPS11, KANK3, ZNF14, PTK7, CD5L, FAM234B, AIF1, FSCN3, LRIG2, CELF3, CDK3, GPR45, STON1, GP9,
SLC9A8, CASP10, WBP4, CLK4, BSDC1, NDUFB4, TIMM50, ZNF239, NCAN, C5AR2, IRF9, RBBP6, PLXNA1, TRIM29, USP3, ZNF710, ZNF141, SEPTIN4, TRPC6, PRMT8, MSLN, ALDH3A2, SDC3, FASLG, MBD1,
CCNH, YY1AP1, BAK1, DIPK2B, BICD1, CTTN, LAMA5, MXI1, ZNF623, RAB3IL1, RPS6KA1, FKBP4, DAZL, KDR, TKTL1, S100A11, NPTX2, ZBED2, SLC17A4, HEATR6, HSPB3, TACSTD2, CYRIB, MCL1, DENND2A,
EVI2A, GSDME, KLHL20, MRC1, IFNGR1, POLR1D, LY6H, RSRC2, MSR1, RCOR3, TAF2, AMN, SEMA4A, YJU2B, KIR2DS4, IQSEC3, F8A2, RAC2, P3H2, HOXA1, UBE2A, NHLH1, DUSP8, TUSC3, TLR3,
HOXB5, PHF20L1, GOLGA8A, BBLN, PICK1, TRIM52, DPM3, ZNF334, HAO2, QSOX1, KIR2DL5A, SIRPA, HEY1, TAS2R10, PLK2, NOP10, CREB5, PIGG, ERVMER34-1, BASP1, SKIL, TAGLN2, PKDREJ, EFNB1, ZMYM5,
GALNS, ZNF500, SLC38A1, DPP8, SUPT5H, KCNA1, NXPE4, MCC, ZNF536, SLC25A22, TP63, ZBTB6, PTPN7, SYF2, CRABP1, FABP3, RAB5IF, ZDHHC11B, SHROOM2, GLI3, MMP11, FCER1G, TNFSF10, PLXNB1, OSBPL2,
ATP6V1B1, GPR162, ATG12, FAM153A, FMR1, PSG2, TMBIM6, CRBN, MYL12B, MTMR1, CDK9, PGF, PSMD6, DMRT1, CEP162, PKM, ZBP1, RAD52, RGPD1, UBXN7, NCF4, CDK11A, ATF7IP, ARAP1, SNAPC4

Decreased expression (669):
PSMG1, PYCR1, LBR, MELK, MYC, RPS4Y1, DHRS7, PARP1, HMGA2, ETFB, PLK1, POLE2, GET1, MRPL12, ENOPH1, TATDN2, CEBPA, TCTN1, LDHD, NUP85, CCNA2, TIMM9, AARS1, LYPLA1, ANXA7,
GLOD4, LOC124907782, DHX29, G3BP1, LPGAT1, EIF4EBP1, PCBD1, B4GAT1, TOP2A, UGDH, HAT1, STMN1, MYBL2, SLC35F2, CDK4, CDC20, LSM6, RPIA, PCCB, AMDHD2, PLEKHJ1, HEATR1, MRPS2, CHEK2, BLMH,
PHKB, CLTC, BCL7B, TLCD3A, SUV39H1, STUB1, TCERG1, ERO1A, CNDP2, TRAK2, NIPSNAP1, PLS1, HMGCS1, NNT, SCCPDH, POLR2I, FGFR4, PGM1, PAFAH1B3, AXIN1, SACM1L, ARFIP2, THAP11, IFRD2, POLR1A,
DAG1, XPOT, DLGAP5, TRAPPC3, HACD3, UBE3C, CDK6, SOAT2, EPB41L2, ERBB3, SLC25A13, IARS2, PXMP2, TMEM97, XPNPEP1, GNA11, PPP2R3C, CHMP6, EPRS1, CHAF1B, CDK1, LMNB1, MSH6, GALE, TPM1,
CDC25B, USP6NL, TFDP1, GMDS, HSD17B11, RRAGA, GALK1, GFUS, SLC5A6, MNAT1, DNMT3B, SLC27A5, TM9SF3, NME4, NT5DC2, USP22, ANKRD17, TXNRD1, VAT1, ASPSCR1, MIS18A, COPZ1, MPZL1, FKBP3, SERPINC1,
RABGAP1L, YTHDF1, ABL1, ELAVL1, ABCE1, PRUNE1, TRIP13, UCHL5, RBM14-RBM4, KIF15, SRMS, SMARCC1, KIF14, NUDCD3, CCT3, R3HDM2, KIF11, XPO1, SUZ12, CHPT1, APOC3, MRPL23, MRPL19, PDIA5, DHRS11,
PHGDH, ALG6, YWHAH, RUVBL1, PECR, RSU1, ATP7B, BNIP3, CCNB1, CKAP5, GTF2E2, SLC35A1, TMEM123, HS2ST1, GOLGA3, IDE, NUP43, FN3KRP, TUBG1, MAP4K4, ISOC1, NUP37, SEPHS1, AKR7A2, MCM10,
HKDC1, NCAPH, PFAS, CARM1, MAP4, MAP3K4, RHOT1, TGFBR2, DHTKD1, MCM3, HDAC2, XYLT1, TBC1D10C, MTA1, S100P, TACC3, HMMR, PTGES3, PCYT2, ZNF586, SEH1L, RFC2, DCTD, PARPBP, GCAT,
MSH2, APOA2, DNM1L, PEBP1, APPL1, MUC7, RAB8A, BIRC2, TFB1M, PUF60, VDAC1, MRPS16, NCK1, PYGL, MAGED1, ANP32E, POLA1, SPC25, CRTAP, ALDH18A1, CNN1, NENF, CLIC4, ICMT, COL6A3,
KIF4A, SIPA1L1, SLC43A1, APOH, STOML2, CDC6, DSCC1, GCSH, SDF2L1, U2SURP, DCXR, TTC28, CCT7, NSMCE4A, GMPPA, EVL, PGAM4, WDR18, SERPINA3, NDC80, PCDHB11, SLC25A10, BIRC5, CHD1L, MAD2L1,
PRPF39, GFPT1, CERK, CCNB2, ERAL1, SEPTIN8, FKBP5, RGN, TBCE, NANOS3, BAHCC1, CRISPLD2, PARN, SMARCA4, SERPIND1, PAICS, BLTP2, TRIB3, SMC4, LSM2, CARS2, PRKDC, SCRG1, SLC37A4, MAGEA2B,
WDR43, FBXO7, NFIL3, GAS2, GOLPH3, UPK3A, RRP1B, DCK, LTF, FAH, CPED1, MIS18BP1, OIP5, CHI3L2, CCNF, GPC3, UCK2, APOO, STAMBP, ECT2, SERPINF1, APEH, TUBGCP3, INTS3, ALDOC,
PPM1H, CADPS2, TIMELESS, AURKA, VCAN, DEPDC1, RTCB, NAE1, LRRC20, AHSG, RSAD1, INPP5A, IMPA2, UBE2S, VRK2, POLD1, PTPN12, SEC23A, NFE2, UBE2L3, UBR7, VRK1, PACSIN2, SNF8, ASGR2,
CASC3, TULP4, GUF1, FBXO5, TEDC2, HEATR3, TESC, USP7, ZSCAN18, HNRNPA3, UTP20, NUP93, NPM3, NANS, ERBB2, CNPY2, HBQ1, PRH1, AKT1, C1GALT1, RAI1, DMAC2L, BRCA1, PSAT1, PRMT3,
APOB, SHCBP1, RNFT2, NAALADL1, APOA1, TRMT11, SPAG5, LYZ, MAGEA12, TTK, SORD, AGMAT, AP1AR, POLA2, AFG3L2, LARS1, HMGCR, UROS, SORL1, QDPR, MCMBP, FIRRM, GLDC, LYPLA1-TCEA1, TIPIN,
ANG, DAZAP1, SMCHD1, POLDIP2, REPS1, RAMP3, RIOX1, RDH11, ATIC, DTYMK, ZBTB35, MPHOSPH9, ITIH2, LAS1L, RTN3, ACOD1, NPR2, SLK, ANKRD27, F7, MEX3D, SLC39A4, IBTK, YKT6, CRLF3,
CAMKMT, FGA, ASF1B, KIAA0586, SKIC3, CHAF1A, GEMIN2, ASGR1, DBF4, FDFT1, PCM1, MRPL58, PDS5A, CENPA, PIGH, ASNS, SNRNP25, IPO7, LPO, SF3A2, PHB1, KTN1, ORM2, HSPD1, IQGAP2,
CENPX, PSRC1, CPB2, KDELR3, TPX2, NAT10, TRMT61B, SMARCE1, ITGB5, TBC1D5, SELE, SERPINA6, BTBD2, CSAG2, HIGD1A, UNG, GRSF1, PRPSAP1, TRIM28, FOXK2, PRORP, ATP5MC1, DDX46, FLOT2, MRPL24,
TMEM50A, SIGMAR1, AGPS, SKA1, NARS1, C2CD5, DONSON, COQ3, PHKA1, SOBP, FER, INTS13, EPS15, INCENP, METTL4, FAM216A, CDC123, TDP1, ITIH3, MRPS7, SRSF3, IDH1, MYO5C, PA2G4, GINS2,
SLC1A4, TOP2B, FGG, DNPH1, DENND10, GTPBP6, KANSL1, TBC1D16, MCM5, ST13, ZMYM4, VASH2, TMPO, RPS6KC1, UTP6, SELL, FAM222B, PAXIP1, SAP30, DHRS2, NPC1, AMBP, HDAC1, PSME1, MAPK1IP1L,
DPYSL2, TMEM267, ACOX2, GRID1, ACAA1, ANO10, MACROD1, GNPDA1, NECTIN4, PKLR, VWA1, PPP2R5D, CSE1L, RBBP4, PRB3, KANK2, PTER, TMEM135, HMOX1, SLC30A10, HACD2, KLHDC2, KIF22, OSBPL8, STEAP1,
CHAD, HAS2, CDKN3, EMC9, TMA16, MTREX, BPNT1, CARMIL1, PRODH, NR2F6, ECD, CCDC86, PIP5K1B, RTRAF, RAB4A, HMGCS2, QPRT, LRBA, PUS7, CDCA3, MKRN2, ASPM, NEK2, STK26, DARS2,
MDN1, GPN3, VKORC1, CCT6A, KIT, KIF18B, DNAAF2, HMG20B, ZNF672, MRPS30, PEX11B, PIP4K2B, AZGP1, WDR12, NSF, WDHD1, DIMT1, PTOV1, NUDT3, BORA, DHFR, SLC38A6, COLGALT1, RBM6, NUP107,
ADAM10, MRPS27, DUSP3, SLC17A9, PACSIN3, ANAPC1, PHYH, AATF, PPIP5K2, TMX1, BLVRA, RACGAP1, USP14, ANGPTL8, IQSEC1, BCLAF1, LRIG3, PYROXD1, CBFB, GIN1, MRPL3, CER1, ATP6V0E2, CERS1, ITGB3BP,
CDT1, INPP5F, PLA2G2A, GPD1L, CLTA, PMPCA, TIMM13, PRRC1, HSPB2, POLR3K, SNX17, SKIC8, CXCL5, ABCG5, PIGN, GPS1, PIK3R1, LARP1, APOM, RIOX2, SRSF9, PDSS1, RNF14, PBK, MGP,
SEC23IP, MEN1, COG2, MRS2, PDCD2, ZDHHC6, TTF2, DCPS, CYTH1, PLCXD1, POLE, AGR2, ISLR, MLLT10, BAG2, PRPF4, KIF13B, GLB1, PLK4, TK1, ARPC1A, SNX10, LZTFL1, PCMT1, PSMC6,
MAN1A1, AMT, RFC4, TM4SF5, GMPPB, SAC3D1, PRPS2, MAP3K1, IGFBP1, HOXC10, LRRC59, TTC27, UTP18, SAA4, FAM20B, COBL, GGT5, MTHFD2, CPPED1
